Gene set: Hydrogen Incubation Mechanical Cord GSE94925 2
Species: Mus musculus
Database: Enrichr library RNAseq Automatic GEO Signatures Mouse
Study: GSE94925
Set type: genes differentially expressed between conditions of a GEO RNA-seq study

Up-regulated or higher (250):
Slc7a14, Adcyap1r1, Smim10l2a, Pcdh9, Tmem163, Chd5, Map1b, Syt2, Vsnl1, Atp2a2, Mtcl3, Shisal1, Disp2, Trim9, Syp, Prkce, Enpp6, Dscam, Csf3, Nptxr, D430041D05Rik, Rnf157, Prkcz, Sv2c, Ptprt,
St8sia1, Plekhh1, Gnptab, Sncb, Atp1b1, Traf3, Map7, Olfm3, Rtn1, Ryr2, Sema4d, Napb, Camta1, Lonrf2, Atp1a3, Cd14, Camk4, Epb41l3, Ksr2, Gadd45g, Errfi1, Crmp1, Lgi2, Clstn1, Fosb,
App, Nap1l5, Hap1, Dlg2, Slc24a2, Lamp5, Ckmt1, Casr, Gabrb3, Atp6v0a1, Enpp2, Camk2b, Sptbn2, Prrt2, Atp2b3, Nptx1, Plcxd2, Ina, Prepl, Ccl2, Map6d1, Adam22, Cx3cl1, Oprl1, Syn2,
Lrrn1, Syt1, Slc12a5, Gria2, Tppp, Dzank1, Nbea, Tspyl4, Ahi1, Scn8a, Sema5a, Coro2b, Nipal4, Syt13, Caln1, Dner, Plxnb3, Frmpd3, Myt1l, Nav2, Mt2, Plp1, Pclo, Map1a, Spock2,
Tnr, Gprasp2, Egr1, Dgkk, AI593442, Stox2, Faim2, Nrxn3, Cldn11, Gpr37, Endod1, Dpp6, Ank3, Atcay, Grin2a, Neo1, Ndrg4, Slc6a17, Pcnx2, Adam23, Snx30, Tmem130, Snap47, Dnajc6, Ttc3,
Syngr3, Unc80, Dnajc27, Sema6a, Bsn, Syt11, Dpysl5, Mon2, Nr4a3, Cntnap1, Gm12191, Sirt2, Tgfa, Ephb1, Sv2a, Snap91, Ptprn2, Zdhhc9, Cds1, Cacna1b, Iglon5, Stx1b, Spock1, Epb41l1, Pcdh10,
Gad1, Socs3, Vamp1, Fam234b, Rab11fip4, Apold1, B3gat1, Dnm3, Anks1b, Sez6l, Slc22a23, Creg2, Gad2, Bace1, Scn2b, Syn1, Kndc1, Magee1, Pnma8b, Scn1a, Idi1-ps1, Cit, Resp18, Tmem229b, Dhcr24,
Celsr2, Rims2, Adamts4, Slc1a1, Peg10, Myrf, Trf, Chrna4, Grik3, Efnb3, Maff, Tmem132b, Slc32a1, Penk, Rasgrf1, Fam168a, Kif1a, Prkar1b, Mag, Nos1, Kcna2, Ptprd, Gprasp1, Dock3, Tmeff2,
Sytl2, Abca2, Fos, Gpr17, Rragb, Col25a1, Rab6b, Tmem178b, Ap3b2, Nectin1, Rnft2, Zcchc18, Chgb, Nsf, Fa2h, Stxbp1, Map7d2, Tspan2, Mog, Cacna2d2, Slc4a8, Plat, Nfasc, Gnao1, Gjd2,
Cnp, Scn2a, Tyro3, Kcna1, Htr2c, Scamp5, Atp2b2, Atf3, Efr3b, Pacs2, Dst, Lgi3, Kif1b, Kcnq2, Atrn, B3galt5, Clip3, Dip2a, Tro, Rtn3, Nsg1, Slc6a5, Scg2, Rbfox1, Pcdh17

Down-regulated or lower (250):
Cnn1 Slc36a2 Ca3 Actn3 Mgst1 Pmp2 Ermap Top2a Pecam1 Cd24a Mybpc2 Rpl32 Camp Cfd Lum Smoc2 Aqp1 Ahcy Tnnc2 Pcolce Mcm2 Fbln2 Mybpc1 Etfb Gxylt2
Cidea Fmo2 Fmo1 Lox Mb Rpl34-ps1 Itga8 Vim Ankrd23 Mfap4 Lgals1 Rpl26 Plp2 Ighm Copz2 Ttn Mylpf Fbln5 Rps6 Alox15 Rps7 Ldb3 Serpinh1 Prg2 Ncf1
Acaa2 Pf4 Eln Csrp3 Sh3bgr Ccna2 Ngp Hspb7 Myoz2 Myl9 Cd79a Adipoq Mfap5 Ncmap Vamp8 Sh3pxd2a Cox7a1 Col3a1 Rps25 Apoc1 Map3k7cl Arhgap30 Flna S100a10 Rps24
Col1a2 Rplp1 Slc4a1 Fam114a1 Lyz2 Abca8a Trarg1 Ybx1 Myh11 Sypl2 S100a8 Fxyd2 Rps15a Adig Cd74 Gypa Pdlim1 Fstl1 Cbr2 G0s2 Slc1a5 Nfe2 Fabp3 Col15a1 Mcm6
Cox8b Mmp2 Rbp7 Rpsa-ps10 S100a4 Mmp8 Ppic Nupr1 Acta2 Rcn3 Myl6 F13a1 Rpl15 Col1a1 Plac8 Pmp22 Myo1f Rpl10a Myoz1 Mmp9 Eno3 Pck1 Retnlg Nfam1 Ctse
Acta1 Col5a2 Lpl Tpm2 Acp5 S100a9 Pcolce2 Serpinf1 Tnni2 Myh4 Pdlim3 Tgfbi H2-Aa Txnip Myb Myom1 Tagln Rarres2 Retnla Cd79b Atp2a3 Rrm2 Smpx Klhl41 Actc1
Arhgdib Ehd2 Trdn Pvalb Cd177 Cavin1 C1qtnf6 Hjv Pygl Ckmt2 Myl1 Prx Rplp0 Itgb2 Rasl12 Mcm3 Srl Gpx3 Pi16 Epx Fam178b Synpo2 Pnpla2 Thrsp Cidec
Rpl35 Cdo1 Elane Col6a1 Casq1 Rpl41 Rac2 S100a11 Col14a1 Hmgb2 Acacb Ucp1 Bgn Mpz Chil3 Postn Dpt Lsp1 Apobec2 Fblim1 Acadm Trim10 Rps16 Rps20 Ifi27l2a
Rps11 Rpl35a Rpl17-ps5 Ltf Tspo Tnnt3 Dap Mpo Crip1 Ikzf1 Dcn Tnnt1 Rps12-ps3 S100a6 Aoc3 Rbp4 Ifi27 Plin1 Coq8a Rps15 Sncg Rps10 Cytl1 Cpt1b Rps18-ps6
Rps8 Csrp2 Tcap Ech1 Pgam2 Fbn1 Myh1 Atp2a1 Col6a3 Uhrf1 Rps27l Neb Atp5f1e Syk Myot Cav1 Fabp4 Clec2d Rpl37a Myh2 Tceal7 Angptl2 Ckm Gstm2 Rack1
